CPC020 VCAP 6H-BRD-K85592362-10.0
Homo sapiens, Enrichr library LINCS L1000 Chem Pert

Set type: genes differentially expressed after treatment with a drug or compound
Resource: https://clue.io/

Up-regulated or higher (41):
- ABCG1 (ATP binding cassette subfamily G member 1)
- ABHD2 (abhydrolase domain containing 2, acylglycerol lipase)
- AKAP13 (A-kinase anchoring protein 13)
- AP1S2 (adaptor related protein complex 1 subunit sigma 2)
- ARHGEF3 (Rho guanine nucleotide exchange factor 3)
- ARPC2 (actin related protein 2/3 complex subunit 2)
- ASIC2 (acid sensing ion channel subunit 2)
- CALM1 (calmodulin 1)
- CASP2 (caspase 2)
- CCDC144A (coiled-coil domain containing 144A)
- CCL5 (C-C motif chemokine ligand 5)
- CD163 (CD163 molecule)
- CDC45 (cell division cycle 45)
- CDK19 (cyclin dependent kinase 19)
- CENPN (centromere protein N)
- CIB2 (calcium and integrin binding family member 2)
- COPZ2 (coat protein complex I subunit zeta 2)
- CREBZF (CREB/ATF bZIP transcription factor)
- CSN1S1 (casein alpha s1)
- CSNK1G1 (casein kinase 1 gamma 1)
- CSTF1 (cleavage stimulation factor subunit 1)
- DAG1 (dystroglycan 1)
- EHMT1 (euchromatic histone lysine methyltransferase 1)
- FBN2 (fibrillin 2)
- FCAR (Fc alpha receptor)
- FEZ2 (fasciculation and elongation protein zeta 2)
- GINS2 (GINS complex subunit 2)
- MIF (macrophage migration inhibitory factor)
- MNAT1 (MNAT1 component of CDK activating kinase)
- MSRA (methionine sulfoxide reductase A)
- PAK4 (p21 (RAC1) activated kinase 4)
- PGRMC1 (progesterone receptor membrane component 1)
- PLS1 (plastin 1)
- PUDP (pseudouridine 5'-phosphatase)
- RETREG2 (reticulophagy regulator family member 2)
- RTCB (RNA 2',3'-cyclic phosphate and 5'-OH ligase)
- SGF29 (SAGA complex associated factor 29)
- SLC37A4 (solute carrier family 37 member 4)
- SPAG4 (sperm associated antigen 4)
- ZNF586 (zinc finger protein 586)
- ZXDC (ZXD family zinc finger C)

Down-regulated or lower (18):
ANXA9, ARHGAP22, ASGR2, CLIP1, GABPB1, HRH4, IQCH, NPM1, OR10J1, PLEKHM1, PSG3, PTPN13, RAB11FIP2, SHB, STK38, TAF1A, TPI1, ZSCAN12
